Set: LJP008 HEPG2 24H-azacitidine-10
Species: Homo sapiens
Database: Enrichr library LINCS L1000 Chem Pert
Set type: genes differentially expressed after treatment with a drug or compound
Resource: https://clue.io/

Up-regulated or higher (140):
- SOX9 (SRY-box transcription factor 9)
- CHIC2 (cysteine rich hydrophobic domain 2)
- ZNF274 (zinc finger protein 274)
- G0S2 (G0/G1 switch 2)
- GEM (GTP binding protein overexpressed in skeletal muscle)
- TMPRSS3 (transmembrane serine protease 3)
- MAP1LC3B (microtubule associated protein 1 light chain 3 beta)
- RALB (RAS like proto-oncogene B)
- SRPX (sushi repeat containing protein X-linked)
- TBPL1 (TATA-box binding protein like 1)
- SERPINB5 (serpin family B member 5)
- PHLDA2 (pleckstrin homology like domain family A member 2)
- CAP1 (cyclase associated actin cytoskeleton regulatory protein 1)
- FASTKD5 (FASTK mitochondrial RNA regulator 5)
- KRT15 (keratin 15)
- DDIT3 (DNA damage inducible transcript 3)
- MICAL2 (microtubule associated monooxygenase, calponin and LIM domain containing 2)
- SNAI2 (snail family transcriptional repressor 2)
- BCAT1 (branched chain amino acid transaminase 1)
- YARS1 (tyrosyl-tRNA synthetase 1)
- CEBPG (CCAAT enhancer binding protein gamma)
- DNMBP (dynamin binding protein)
- CYP4B1 (cytochrome P450 family 4 subfamily B member 1)
- PTX3 (pentraxin 3)
- CCR7 (C-C motif chemokine receptor 7)
- PTN (pleiotrophin)
- CHI3L1 (chitinase 3 like 1)
- IFRD1 (interferon related developmental regulator 1)
- SON (SON DNA and RNA binding protein)
- APOD (apolipoprotein D)
- LCN2 (lipocalin 2)
- CLGN (calmegin)
- BTG1 (BTG anti-proliferation factor 1)
- CAB39 (calcium binding protein 39)
- RCN1 (reticulocalbin 1)
- CXCL13 (C-X-C motif chemokine ligand 13)
- MIR22HG (MIR22 host gene)
- GRB10 (growth factor receptor bound protein 10)
- VEGFC (vascular endothelial growth factor C)
- FABP4 (fatty acid binding protein 4)
- ARHGEF2 (Rho/Rac guanine nucleotide exchange factor 2)
- SLC44A4 (solute carrier family 44 member 4)
- KRT5 (keratin 5)
- FOSL1 (FOS like 1, AP-1 transcription factor subunit)
- S100A6 (S100 calcium binding protein A6)
- YWHAB (tyrosine 3-monooxygenase/tryptophan 5-monooxygenase activation protein beta)
- GPATCH8 (G-patch domain containing 8)
- ALDH2 (aldehyde dehydrogenase 2 family member)
- KRT14 (keratin 14)
- KYNU (kynureninase)
- NBPF10 (NBPF member 10)
- SOX4 (SRY-box transcription factor 4)
- EGR1 (early growth response 1)
- AMIGO2 (adhesion molecule with Ig like domain 2)
- PEA15 (proliferation and apoptosis adaptor protein 15)
- MICALL1 (MICAL like 1)
- RIOK3 (RIO kinase 3)
- OAS1 (2'-5'-oligoadenylate synthetase 1)
- RAB9A (RAB9A, member RAS oncogene family)
- MSX1 (msh homeobox 1)
- SCPEP1 (serine carboxypeptidase 1)
- FOXC1 (forkhead box C1)
- MSN (moesin)
- SEMA3C (semaphorin 3C)
- HBEGF (heparin binding EGF like growth factor)
- SMAGP (small cell adhesion glycoprotein)
- CST1 (cystatin SN)
- BTG3 (BTG anti-proliferation factor 3)
- TGFB1I1 (transforming growth factor beta 1 induced transcript 1)
- MAP1B (microtubule associated protein 1B)
- KRT7 (keratin 7)
- MMP7 (matrix metallopeptidase 7)
- LCP1 (lymphocyte cytosolic protein 1)
- VPS37B (VPS37B subunit of ESCRT-I)
- LAMC2 (laminin subunit gamma 2)
- NLRP2 (NLR family pyrin domain containing 2)
- MAFF (MAF bZIP transcription factor F)
- DNTTIP2 (deoxynucleotidyltransferase terminal interacting protein 2)
- ITGA6 (integrin subunit alpha 6)
- BCL7B (BAF chromatin remodeling complex subunit BCL7B)
- SELL (selectin L)
- UPP1 (uridine phosphorylase 1)
- TMEM87A (transmembrane protein 87A)
- BRD4 (bromodomain containing 4)
- GABRP (gamma-aminobutyric acid type A receptor subunit pi)
- LAMB3 (laminin subunit beta 3)
- F2RL1 (F2R like trypsin receptor 1)
- DDX10 (DEAD-box helicase 10)
- PDGFA (platelet derived growth factor subunit A)
- ANXA1 (annexin A1)
- TOMM34 (translocase of outer mitochondrial membrane 34)
- TFPI2 (tissue factor pathway inhibitor 2)
- ZYX (zyxin)
- POU2AF1 (POU class 2 homeobox associating factor 1)
- TACSTD2 (tumor associated calcium signal transducer 2)
- RRAGD (Ras related GTP binding D)
- ANKRD11 (ankyrin repeat domain 11)
- DNAJB2 (DnaJ heat shock protein family (Hsp40) member B2)
- ELK3 (ETS transcription factor ELK3)
- EREG (epiregulin)
- LMO4 (LIM domain only 4)
- HLA-C (major histocompatibility complex, class I, C)
- LTF (lactotransferrin)
- TNFAIP2 (TNF alpha induced protein 2)
- SPINK1 (serine peptidase inhibitor Kazal type 1)
- EIF5 (eukaryotic translation initiation factor 5)
- IL6ST (interleukin 6 cytokine family signal transducer)
- FSCN1 (fascin actin-bundling protein 1)
- NIBAN1 (niban apoptosis regulator 1)
- BIRC2 (baculoviral IAP repeat containing 2)
- CD52 (CD52 molecule)
- MAP7D1 (MAP7 domain containing 1)
- TXNRD1 (thioredoxin reductase 1)
- SHC1 (SHC adaptor protein 1)
- FOXO3 (forkhead box O3)
- RAB29 (RAB29, member RAS oncogene family)
- SQSTM1 (sequestosome 1)
- JMJD6 (jumonji domain containing 6, arginine demethylase and lysine hydroxylase)
- MPPED2 (metallophosphoesterase domain containing 2)
- LAMP1 (lysosome associated membrane protein 1)
- YY1AP1 (YY1 associated protein 1)
- C1orf116 (chromosome 1 open reading frame 116)
- LDHB (lactate dehydrogenase B)
- CPM (carboxypeptidase M)
- PSCA (prostate stem cell antigen)
- LARP6 (La ribonucleoprotein 6, translational regulator)
- RRAGC (Ras related GTP binding C)
- AUTS2 (activator of transcription and developmental regulator AUTS2)
- CXCL8 (C-X-C motif chemokine ligand 8)
- STX1A (syntaxin 1A)
- TSPAN5 (tetraspanin 5)
- PHLDA1 (pleckstrin homology like domain family A member 1)
- LIMA1 (LIM domain and actin binding 1)
- FOXD1 (forkhead box D1)
- CCND2 (cyclin D2)
- HOMER2 (homer scaffold protein 2)
- STEAP1 (STEAP family member 1)
- KDM3A (lysine demethylase 3A)
- KLF5 (KLF transcription factor 5)
- SMAD3 (SMAD family member 3)

Down-regulated or lower (128):
- PGM1 (phosphoglucomutase 1)
- GINS2 (GINS complex subunit 2)
- MCAM (melanoma cell adhesion molecule)
- PCNA (proliferating cell nuclear antigen)
- RHOBTB3 (Rho related BTB domain containing 3)
- GPI (glucose-6-phosphate isomerase)
- SQLE (squalene epoxidase)
- STAB1 (stabilin 1)
- GALNT2 (polypeptide N-acetylgalactosaminyltransferase 2)
- MSMO1 (methylsterol monooxygenase 1)
- CSF1R (colony stimulating factor 1 receptor)
- DHCR7 (7-dehydrocholesterol reductase)
- ST6GAL1 (ST6 beta-galactoside alpha-2,6-sialyltransferase 1)
- VCAN (versican)
- CCND1 (cyclin D1)
- SERPINA1 (serpin family A member 1)
- RAD51C (RAD51 paralog C)
- NIPSNAP1 (nipsnap homolog 1)
- MLEC (malectin)
- TNNC1 (troponin C1, slow skeletal and cardiac type)
- SORL1 (sortilin related receptor 1)
- PLEKHJ1 (pleckstrin homology domain containing J1)
- NDUFA3 (NADH:ubiquinone oxidoreductase subunit A3)
- ALDH1A1 (aldehyde dehydrogenase 1 family member A1)
- IDH2 (isocitrate dehydrogenase (NADP(+)) 2)
- GPX3 (glutathione peroxidase 3)
- C1S (complement C1s)
- HSPB1 (heat shock protein family B (small) member 1)
- HSPD1 (heat shock protein family D (Hsp60) member 1)
- B3GNT1
- ETFB (electron transfer flavoprotein subunit beta)
- GATM (glycine amidinotransferase)
- SPP1 (secreted phosphoprotein 1)
- TK1 (thymidine kinase 1)
- GLRX (glutaredoxin)
- CRLF1 (cytokine receptor like factor 1)
- IMPA2 (inositol monophosphatase 2)
- HMOX1 (heme oxygenase 1)
- APOC2 (apolipoprotein C2)
- NME1 (NME/NM23 nucleoside diphosphate kinase 1)
- TTN (titin)
- DLK1 (delta like non-canonical Notch ligand 1)
- ATP1B1 (ATPase Na+/K+ transporting subunit beta 1)
- DDX3Y (DEAD-box helicase 3 Y-linked)
- EFEMP1 (EGF-like fibulin extracellular matrix protein 1)
- EBP (EBP cholestenol delta-isomerase)
- ID1 (inhibitor of DNA binding 1)
- HSPA2 (heat shock protein family A (Hsp70) member 2)
- POLE2 (DNA polymerase epsilon 2, accessory subunit)
- TSPAN13 (tetraspanin 13)
- NME4 (NME/NM23 nucleoside diphosphate kinase 4)
- GTF3A (general transcription factor IIIA)
- ASS1 (argininosuccinate synthase 1)
- SERPINA6 (serpin family A member 6)
- AKR7A3 (aldo-keto reductase family 7 member A3)
- ACTA1 (actin alpha 1, skeletal muscle)
- PPIB (peptidylprolyl isomerase B)
- KANK1 (KN motif and ankyrin repeat domains 1)
- PCLAF (PCNA clamp associated factor)
- ERBB2 (erb-b2 receptor tyrosine kinase 2)
- RARRES2 (retinoic acid receptor responder 2)
- SLC2A10 (solute carrier family 2 member 10)
- ALCAM (activated leukocyte cell adhesion molecule)
- MAN1A1 (mannosidase alpha class 1A member 1)
- FABP1 (fatty acid binding protein 1)
- GCH1 (GTP cyclohydrolase 1)
- FABP7 (fatty acid binding protein 7)
- LYZ (lysozyme)
- CREG1 (cellular repressor of E1A stimulated genes 1)
- IFITM1 (interferon induced transmembrane protein 1)
- DUT (deoxyuridine triphosphatase)
- ELP1 (elongator acetyltransferase complex subunit 1)
- PXMP2 (peroxisomal membrane protein 2)
- TF (transferrin)
- OSBPL10 (oxysterol binding protein like 10)
- CARHSP1 (calcium regulated heat stable protein 1)
- ABCG2 (ATP binding cassette subfamily G member 2 (JR blood group))
- HMGA2 (high mobility group AT-hook 2)
- CBX3 (chromobox 3)
- SERPINF1 (serpin family F member 1)
- NR1H2 (nuclear receptor subfamily 1 group H member 2)
- SYNGR2 (synaptogyrin 2)
- FAM162A (family with sequence similarity 162 member A)
- RHOBTB1 (Rho related BTB domain containing 1)
- BZW2 (basic leucine zipper and W2 domains 2)
- KCNMA1 (potassium calcium-activated channel subfamily M alpha 1)
- IFITM2 (interferon induced transmembrane protein 2)
- KDELR2 (KDEL endoplasmic reticulum protein retention receptor 2)
- PCSK6 (proprotein convertase subtilisin/kexin type 6)
- FGFR4 (fibroblast growth factor receptor 4)
- PPIC (peptidylprolyl isomerase C)
- SKP2 (S-phase kinase associated protein 2)
- ARPP19 (cAMP regulated phosphoprotein 19)
- PROS1 (protein S)
- QDPR (quinoid dihydropteridine reductase)
- MRPL57 (mitochondrial ribosomal protein L57)
- SNX10 (sorting nexin 10)
- SLC27A5 (solute carrier family 27 member 5)
- CEBPA (CCAAT enhancer binding protein alpha)
- MFAP5 (microfibril associated protein 5)
- NFKBIA (NFKB inhibitor alpha)
- GPNMB (glycoprotein nmb)
- HMGCS1 (3-hydroxy-3-methylglutaryl-CoA synthase 1)
- TSPAN6 (tetraspanin 6)
- PRDX2 (peroxiredoxin 2)
- VKORC1 (vitamin K epoxide reductase complex subunit 1)
- FXYD1 (FXYD domain containing ion transport regulator 1)
- CCNG1 (cyclin G1)
- EIF1AY (eukaryotic translation initiation factor 1A Y-linked)
- ID3 (inhibitor of DNA binding 3)
- LPCAT1 (lysophosphatidylcholine acyltransferase 1)
- ISOC2 (isochorismatase domain containing 2)
- ERBB3 (erb-b2 receptor tyrosine kinase 3)
- ID2 (inhibitor of DNA binding 2)
- QPRT (quinolinate phosphoribosyltransferase)
- IFITM3 (interferon induced transmembrane protein 3)
- TM2D3 (TM2 domain containing 3)
- GALNT6 (polypeptide N-acetylgalactosaminyltransferase 6)
- PAPSS2 (3'-phosphoadenosine 5'-phosphosulfate synthase 2)
- MSRB2 (methionine sulfoxide reductase B2)
- RNASET2 (ribonuclease T2)
- AKR7A2 (aldo-keto reductase family 7 member A2)
- DAG1 (dystroglycan 1)
- DDB2 (damage specific DNA binding protein 2)
- TMEM14A (transmembrane protein 14A)
- EIF5A (eukaryotic translation initiation factor 5A)
- TNNT1 (troponin T1, slow skeletal type)
- SCD (stearoyl-CoA desaturase)
